CPC012 MCF7 24H-BRD-K04534322-10.0
Homo sapiens, Enrichr library LINCS L1000 Chem Pert

Set type: genes differentially expressed after treatment with a drug or compound
Resource: https://clue.io/

Up-regulated or higher (86):
ADCY2, ADH5, AKR1C2, ALDOB, ANP32A, APEH, APOE, ARHGEF10, ARID5B, ASRGL1, ATAD2, B9D2, BHLHE40, C2CD5, C5, CACNG4, CACNG5, CALM1, CAV2, CBLL1, CCL25, CCR9, CDHR1, CELF3, CEP76,
CFH, CHRNA9, COL4A3, COL8A2, CPA4, CRY2, CTRB2, CYP2W1, DAPK1, DCAF10, DDX18, DNAJC6, DNMT3L, DPT, EI24, EPOR, ERLIN1, ESR1, FAM53C, FBXL12, FOXC2, FOXF1, GM2A, GRID2, HDGFL3,
HIGD1B, HIGD2A, HNRNPA3, HSD17B11, INVS, ITGB5, LILRB3, MAIP1, MBNL1, MMP1, NOSIP, PKP3, PMM2, PNP, POU5F1P4, PPARG, PPP2R5D, PRKAG2, PTGDR, PTK2B, RASGRP2, RNF34, RRP8, SLC27A3, SMC1A,
SNCA, ST8SIA3, STK10, TCF12, TRIM13, UBQLN2, URI1, USP14, VWA7, ZWILCH, ZWINT

Down-regulated or lower (120):
- ADGRE3 (adhesion G protein-coupled receptor E3)
- GFI1B (growth factor independent 1B transcriptional repressor)
- BCL2 (BCL2 apoptosis regulator)
- ALOX12B (arachidonate 12-lipoxygenase, 12R type)
- PHGDH (phosphoglycerate dehydrogenase)
- CTNNA1 (catenin alpha 1)
- THAP12 (THAP domain containing 12)
- CACNG1 (calcium voltage-gated channel auxiliary subunit gamma 1)
- APAF1 (apoptotic peptidase activating factor 1)
- MTCL1 (microtubule crosslinking factor 1)
- GPRASP3 (G protein-coupled receptor associated sorting protein family member 3)
- ACTB (actin beta)
- CENPA (centromere protein A)
- TRAM2 (translocation associated membrane protein 2)
- TIMM17B (translocase of inner mitochondrial membrane 17B)
- STAT5B (signal transducer and activator of transcription 5B)
- IKBKB (inhibitor of nuclear factor kappa B kinase subunit beta)
- CLDN11 (claudin 11)
- EED (embryonic ectoderm development)
- ARHGAP26 (Rho GTPase activating protein 26)
- SATB1 (SATB homeobox 1)
- GPX7 (glutathione peroxidase 7)
- DAXX (death domain associated protein)
- FLJ11292
- COX5B (cytochrome c oxidase subunit 5B)
- OXCT1 (3-oxoacid CoA-transferase 1)
- ARL1 (ARF like GTPase 1)
- SRC (SRC proto-oncogene, non-receptor tyrosine kinase)
- CES3 (carboxylesterase 3)
- AMH (anti-Mullerian hormone)
- ANKHD1 (ankyrin repeat and KH domain containing 1)
- CYP2C9 (cytochrome P450 family 2 subfamily C member 9)
- ADGRA2 (adhesion G protein-coupled receptor A2)
- JMJD6 (jumonji domain containing 6, arginine demethylase and lysine hydroxylase)
- C2CD2 (C2 calcium dependent domain containing 2)
- GPATCH3 (G-patch domain containing 3)
- PTPRC (protein tyrosine phosphatase receptor type C)
- H2BC5 (H2B clustered histone 5)
- CAPRIN1 (cell cycle associated protein 1)
- BCL6 (BCL6 transcription repressor)
- ACTR5 (actin related protein 5)
- ANXA3 (annexin A3)
- LSR (lipolysis stimulated lipoprotein receptor)
- TGFBR2 (transforming growth factor beta receptor 2)
- DBN1 (drebrin 1)
- DUSP7 (dual specificity phosphatase 7)
- CDC16 (cell division cycle 16)
- GAS7 (growth arrest specific 7)
- APP (amyloid beta precursor protein)
- ZC2HC1C (zinc finger C2HC-type containing 1C)
- AMD1 (adenosylmethionine decarboxylase 1)
- H2AC6 (H2A clustered histone 6)
- CDC14A (cell division cycle 14A)
- DEGS1 (delta 4-desaturase, sphingolipid 1)
- ADRB2 (adrenoceptor beta 2)
- NOP14-AS1 (NOP14 antisense RNA 1)
- IKBKE (inhibitor of nuclear factor kappa B kinase subunit epsilon)
- KARS1 (lysyl-tRNA synthetase 1)
- CACNG2 (calcium voltage-gated channel auxiliary subunit gamma 2)
- CD47 (CD47 molecule)
- ALOX12 (arachidonate 12-lipoxygenase, 12S type)
- FXYD3 (FXYD domain containing ion transport regulator 3)
- H2AC8 (H2A clustered histone 8)
- GUCY1A2 (guanylate cyclase 1 soluble subunit alpha 2)
- FGF18 (fibroblast growth factor 18)
- RABGAP1L (RAB GTPase activating protein 1 like)
- RETREG2 (reticulophagy regulator family member 2)
- LHX1 (LIM homeobox 1)
- ASB8 (ankyrin repeat and SOCS box containing 8)
- DRAM1 (DNA damage regulated autophagy modulator 1)
- ANKRD12 (ankyrin repeat domain 12)
- GML (glycosylphosphatidylinositol anchored molecule like)
- PAFAH1B3 (platelet activating factor acetylhydrolase 1b catalytic subunit 3)
- KCNK15 (potassium two pore domain channel subfamily K member 15)
- GRK3 (G protein-coupled receptor kinase 3)
- H2AC4 (H2A clustered histone 4)
- PPP1R14B (protein phosphatase 1 regulatory inhibitor subunit 14B)
- DFFA (DNA fragmentation factor subunit alpha)
- SHC1 (SHC adaptor protein 1)
- ACTA1 (actin alpha 1, skeletal muscle)
- MYL9 (myosin light chain 9)
- GABRG2 (gamma-aminobutyric acid type A receptor subunit gamma2)
- ADCY1 (adenylate cyclase 1)
- ASB1 (ankyrin repeat and SOCS box containing 1)
- FBN2 (fibrillin 2)
- GNB3 (G protein subunit beta 3)
- ANKRD13C-DT (ANKRD13C divergent transcript)
- CR2 (complement C3d receptor 2)
- CCT5 (chaperonin containing TCP1 subunit 5)
- CNOT4 (CCR4-NOT transcription complex subunit 4)
- RNMT (RNA guanine-7 methyltransferase)
- CD86 (CD86 molecule)
- COL5A1 (collagen type V alpha 1 chain)
- DUSP3 (dual specificity phosphatase 3)
- LAGE3 (L antigen family member 3)
- FLAD1 (flavin adenine dinucleotide synthetase 1)
- ADAM5 (ADAM metallopeptidase domain 5 (pseudogene))
- ATP6V1D (ATPase H+ transporting V1 subunit D)
- FUT2 (fucosyltransferase 2 (H blood group))
- EIF4EBP1 (eukaryotic translation initiation factor 4E binding protein 1)
- CREBL2 (cAMP responsive element binding protein like 2)
- ARAP3 (ArfGAP with RhoGAP domain, ankyrin repeat and PH domain 3)
- ABHD2 (abhydrolase domain containing 2, acylglycerol lipase)
- FOLH1 (folate hydrolase 1)
- SACK1E (scaffolding CK1 anchoring protein E)
- CAPN3 (calpain 3)
- BBS4 (Bardet-Biedl syndrome 4)
- ANKLE2 (ankyrin repeat and LEM domain containing 2)
- GNAS (GNAS complex locus)
- TOR1A (torsin family 1 member A)
- CYP1A1 (cytochrome P450 family 1 subfamily A member 1)
- DNASE1L1 (deoxyribonuclease 1 like 1)
- KIFBP (kinesin family binding protein)
- CMA1 (chymase 1)
- ATP8B4 (ATPase phospholipid transporting 8B4 (putative))
- ALAD (aminolevulinate dehydratase)
- DCAKD (dephospho-CoA kinase domain containing)
- BCAT1 (branched chain amino acid transaminase 1)
- BCAR3 (BCAR3 adaptor protein, NSP family member)
- ADAM3A (ADAM metallopeptidase domain 3A (pseudogene))
